thioperamide
Homo sapiens, DSigDB

Evidence: expression signature from Connectivity Map microarrays

Up in MCF7 cells (1):
EGR3

Down in PC3 cells (1):
LINC00273
